Gene set: Pramoxine-526 mg/kg in Corn Oil-Rat-Liver-3d
Species: Rattus norvegicus
Database: Enrichr library DrugMatrix
Set type: genes differentially expressed in rat or human cells and tissues after a compound
Resource: https://ntp.niehs.nih.gov/drugmatrix/

Up-regulated or higher (275):
Abhd2 Snx5 Lurap1l Derl1 Furin Retreg1 Cp Adamtsl4 Pdia5 F10 Pigr Atp1b1 Ssr2 Ubl3 Ppfibp1 Eif2s2 RGD1561181 Serpina10 Os9 Abcb11 HSD3B Arhgap8 Lmbrd1 Napa Stap2
F5 Mat1a Tgoln2 Pcsk6 Sar1b Acaa1b Tmem256 C3 Cxcl1 Asic4 Slc25a10 Serpina7 C1qb C13h1orf115 Fmo5 Polg2 Tprg1l Lrpprc Acsl3 Cd36 Rpl32 Sec22b Serpina11 Nomo1 Tars1
Timm10 Selenop Cfi Sqor Htra1 Itih3 Col18a1 Scarb1 Acta2 Nlgn2 Icam1 Akr1d1 Gmfg Slc22a18 Nudt4 Rnd2 Prkar2a Sorbs1 Emc3 Eci3 Cdc50a Asgr1 Psmb10 Nme2 Hp
Pcolce Fgb Eef1b2 Mfsd2a Gabarap Ndufaf8 Tm4sf4 Mgat4b Nupr1 Zeb1 Nek6 Churc1 Sephs2 Amacr Enc1 Itpa Tnfrsf1a Slc38a4 Klf15 Mtarc2 Itih4 Sult1e1 Cpb2 A2m Atp5mf
Net1 C2 Guk1 Slc38a3 Copz1 Sumo3 Psmb7 Tmed7 Nifk Npc2 Aspg Pfdn5 Serpina3n Cyp51 Slc22a7 Tsc22d1 Hpn Selenof Irak1 Ninj1 Cops9 Atp6ap2 Serp1 Nqo1 Tmem50a
Pccb Egfr Mogs Ebp Selenoh Pon1 Rps15 Tgm2 Scp2 Eif5 Upb1 Sptbn1 Sod2 Gtf2b Sdf2l1 Csrp1 Tram1 Manf Hadhb Rps17 Cdc42ep4 Kdelr2 Sc5d Txn1 Ndufb8
Bri3 Tp53i13 Vmp1 Erp29 C4bpb Sert1 Etf1 Zc3h15-ps3 Rps3a Nedd4l Pnpla2 Slc38a2 Tat Osbpl9 Slc25a25 Gsap Klkb1 Mtss1 Wbp1l Cyp7a1 Herpud1 Kmt2b Cd302 Fkbp11 Rps20
Tmed9 Cyp3a18 Masp1 Rbis Cdv3l1 Cpn1 Zfp354a UGT1A6 Tmed2 Abca8a Lyve1 Minpp1 Smpd1 Eif4a1 Rnf139 Nrbp2 SULT1C1 Pdlim1 S100a9 Tm9sf2 Glod5 Srd5a1 Prxl2b Rps10 Cpt1a
Klf9 Gc Acadvl Tyrobp Pgcka1 Ppcs Isyna1 Ube2g2 Atp6v0b Uso1 Nherf1 Jak3 Ttn Pnp Rapgef5 Havcr1 Glul Hsd17b6 Vtn Trak2 P2ry2 RGD1565889 Pck1 Il6r Marchf6
P4hb Lcn2 Jagn1 Rack1 Orm1 Serping1 Rab17 Amfr Clu Bsg Plekhb1 Dus1l Mgst1 Lbp Ivns1abp Hnrnpk Rpsa Stk10 Slc19a2 Ctsl C1s Myh9 Pacc1 Tmem176a Pxmp4
Stat3 Cavin3 Pitpnb Puf60 Tnfrsf9 Galnt2 Hmox1 Smim14 Agt Lamp1 Dnajc3 Rcl1 Cyp2c22 C1qa Sec11c C4bpa Cyp2a2 Srsf5 Hspa5 C1qc G3bp2 C9 Ifrd1 Acad8 Sds

Down-regulated or lower (325):
Pgrmc1, Mrps5, RGD1565157, Rai14, Lrp11, Hand1, Rnasek, Use1, Lman1, Pgk1, Abhd14b, Tubb4b, Stac3, Prpsap2, Glyatl2, Cd14, LOC120101643, Nrep, Vegfa, Anpep, Cyp2c11, Rpl10, Serpind1, Ndufb5, Bckdhb,
Slc10a1, Pfkfb1, Serpina3c, Nsdhl, Cyp1a2, Cth, Ak3, Prdx4, Smad5, Ahcy, Sult1a1, Luc7l2, Aldh3a2, Nme3, Psma1, Rida, Ugdh, Cxcl9, Prkd3, Cyp4f6, Psmb4, Pdcd2, Bag3, Lcat, Fabp7,
Ces1c, Cyp2f4, Rpl39, Comt, Perp, Apoc1, Ubqln1, Atp5mc1, Sult2a1, Psma2, Gstt3, Klf6, Swi5, Grhpr, Atp5mc3, Psmd2, Prph, Atosa, Ethe1, Cyp2e1, Macrod1, Mdh2, Hmga2, Gclm, Mrps25,
Mpc1, Hprt1, Cdip1, Tfrc, Hmgcs1, Otc, Gstm1, Gsta3, Aldh6a1, Rcbtb2, Nptxr, Slc7a9, Pgap6, Etfb, Maob, Asic3, Sparc, Tuba1b, Atp5po, Pebp1, Hsd17b2, Znrf1, Haao, Osgin1, Acadl, Hrg,
Magt1, Apoo, Slc25a3, Acaa2, Mtch2, Nipsnap1, RT1-Da, Acly, Timm23, Creg1, Faap24, Atf3, Fasn, Ppp1cc, Gucy1b2, Abat, Gnmt, Ugp2, Rpl6, Prdx1, Urah, Cyp2c6, Ldhal1, Me1, Pemt,
Prodh2, Agl, Lhpp, Pxmp2, Nfe2l2, Ndufv2, Bzw1, Bkgd, Psmg1, Ctsc, Gars1, Cdh1, G6pc1, Id2, Mbl1, Inhbe, Sub1, Adtrp, Ndufs7, Hspa8, Abcb6, Pbld1, Cxcl12, Sigmar1, Rpl23,
Cd1d1, Ibsp, Gclc, Hspb3, Stbd1, Rps11, Gadd45a, Sccpdh, Acads, Cxxc5, Peli1, Aox1, Decr1, Npm1, Vdac2, Arf4, Uox, Sod1, Psme1, Wbp2, LOC685548, Dpp4, Atp5f1c, Ddc, Fabp1,
Crem, Apoa1, Plg, C1qbp, Katnbl1, Gjb1, Acy1, Apoa2, Jun, Ndufb10, Ftcd, Rnls, Depp1, Baat, Serf2, Ces1e, As3mt, Nr1h4, Plpp3, Alb, Adi1, Rbp1, Plk2, Id3, Enpep,
Snw1, Serpina3m, Lipc, Ccl6, Fmo1, Esd, Zfp36, Ptgr1, RGD1564906, Acsl4, Popdc2, Snrnp25, Cd74, Fahd2a, Cela1, Fth1, Vps29, Mif, Dio1, Cdc42, Ca3, Canx, Lage3, Ndufb11, Atp5f1d,
LOC100125365, Cox5a, Capn15, Pklr, Fads1, Ier2, Zfx, Akr1c14, Anp32a, Tmem218, Cmbl, Adh1c, Mrfap1, Scn4a, Tst, Proc, Cbs, Gsta2, Ppp1r3c, Khk, Btg2, Dhtkd1, Hspe1, Akr7a3, Ephx1,
Gamt, Tsku, Fah, Kynu, Pah, Slc37a4, Abcc6, Vps51, Atp5mc2, Fos, Slc22a1, Acox2, Enpp3, Fetub, Mgmt, Cideb, Ppp4r3a, Avpr1a, Cyp3a23-3a1, Cept1, Hao2, Rnase4, Mrpl15, Btf3, Psma4,
Hal, Isca2, Psmb2, Cycs, Ndufa5, Slc25a30, Slc2a2, Zfp36l1, Psmd11, Kcna2, Msl2, Acadm, Nfib, Map2k5, Ephx2, Tmbim6, Dlat, Cyb5a, Cpeb4, Ang, Msmo1, Gbe1, Rps6, Hmgn1, Acat1,
Apoe, Slc39a4, Rps19, Clpx, Arhgef19, Sec11a, Dgat2, Lamp2, Psmb3, Rrp7a, Usp38, Stmp1, Slco2b1, G0s2, Ugt2b15, Adra2b, Kank1, Atp5pb, Reep6, Mrps35, Gk, Fads2, Selenoi, Tent2
